Experiment: MYC ACTIVATION MOUSE GSE4356 CREEDSID GENE 751 DOWN
Species: Mus musculus (genes given as human orthologs)
Database: ChEA3 benchmark signatures
Content: genes that go down after a single transcription factor is knocked out, knocked down or overexpressed (GEO study)

Genes (219):
FLCN, MAPK10, KLC4, ARFGAP3, MXD4, HSPH1, MX1, KAZALD1, DDIT3, TMUB2, FKBP1B, CD8B, CACNB3, SELENOS, HACL2, TSSC4, HSPA4L, PDGFA, ADPRM, GAD1, ASCC1, TSPYL4, MED23, TBCE, PTPRN,
DIO1, RNF181, WSB2, BPGM, COL7A1, PLRG1, ETV1, VPS37C, ARHGEF5, SLC22A23, LYRM2, DMPK, TENT5C, REV3L, STX18, SNHG11, HMGCL, ADORA1, PER2, GP1BB, SIRT3, P2RX4, TRAFD1, RTN4, DNAJB2,
IGKC, FRMD5, ZC3H3, DERL2, MEG3, GPX3, KDELR3, PDX1, DGKA, GADD45G, MTSS2, PSME4, ABCB9, FAM151A, HSD17B11, RTN1, MTCH2, FBXW7, GNPDA1, DPAGT1, ENTPD7, VPS26C, SPCS2, HSPA1A, IL1R1,
HDAC6, PPP1R1A, STX5, ANAPC2, PLTP, PCSK1, PBX2, PREPL, NDUFS2, DNAJB11, NICN1, BMAL1, GRK5, FAM50A, TMEM119, DAP, FRZB, EDEM1, GDI1, BET1L, ARL3, CCDC28B, SLC4A2, MAGED2, PROM1,
DNAJB1, ACADM, SLC22A17, YIPF5, MED12, AHI1, MYH14, MSMO1, RASD1, CADPS, IMMP1L, PIGR, PHLDB2, MTHFR, RANBP9, CFP, GMPPB, LIAS, GTPBP2, MRPL4, HDLBP, ARMCX2, H3C2, TFPT, GCG,
SKIC2, HNRNPH3, IFT20, TCEAL9, ATP6V0B, MDM2, RPGR, COG6, PLA2G6, TBC1D24, IP6K1, SPP1, SERPINH1, GBF1, GOLGA4, AOX1, NIT1, HTATIP2, GABARAP, WDR6, DEFB1, SLC35A2, CDK2AP2, TSC2, FKBP2,
AGL, GCH1, XBP1, RNF34, CRELD2, ALDH3A2, INPP5J, OTUD7B, NABP1, ARSA, ENO2, COPE, HSPA1B, MIEN1, PYGO2, PAPSS2, SEPTIN5, ISL1, RCAN3, FHDC1, MROH1, MANF, UFC1, SLC35B1, PRRG2,
APBA3, CDKN2B, NFYA, COX6A2, DCX, ELOF1, PARD6A, SLC4A3, ETFA, TMPRSS2, GLMP, PARP8, ZMYND8, RAB24, ISG20, TBC1D23, ABCD4, DHX40, CARS1, NKX2-2, TH, CHKA, H1-2, APBB1, TEKT2,
TMEM229B, ANXA5, PPM1B, USP33, TPP1, DENND4C, UBA5, LDLR, UBXN4, HSPA5, CNPY2, ATP6V1D, BTRC, ANXA6, DDR1, COPZ2, GADD45A, BTG1, GPD2
